Organism: Mus musculus
Source: Enrichr library RNAseq Automatic GEO Signatures Mouse
Set type: genes differentially expressed between conditions of a GEO RNA-seq study

Up-regulated or higher (250):
Aadac Mslnl Msln Ehbp1l1 Gm19680 Clic4 Pdcd5 Nkain1 Pkp1 Spry4 Nab1 Hs3st1 Slc35c1 Ptgr3 Tshz1 Ankrd13b Gmip Gm44503 Dynap Pgap1 Krt6a Pparg Ccdc59 Gss Rasgef1b
Aldh3a1 Phlda2 Plpp2 Ddx49 Fosl1 Atg9b Tead4 Chchd2l2 Il1rn Plec Fam81a Foxq1 Cebpb Rnf208 Psapl1 Krt18 Lrp2 Aqp5 Pkhd1l1 Tsc22d1 S100a14 Flnc Mapk11 Dse Clca4a
Serpinb5 Ston1 Phlda1 Slc6a8 Timm50 Pim1 Vgll3 Vcpkmt Mex3c Klf10 Fam234a Gsr Wrnip1 Tamalin Metrn Nid1 Ap1s3 Tmem125 Hpdl Ciao3 Slc29a1 Tbl3 Pcolce2 Klf16 Inf2
Abhd17a Ccnd2 Col4a1 Grhl1 Fetub Akp3 Aven Sertad1 Slc20a2 Socs5 Sprr2h Thop1 Exosc4 Anxa9 Wsb2 Tmem54 Zcchc10 Pkp3 Sap30 Slc16a11 Prkag3 St3gal6 Rpusd1 Gm4204 Igsf11
Pgp Lhfpl2 Dusp9 Ciapin1 Adamtsl5 Ankrd44 Plxna3 N4bp3 Fos Wnt10a Ddah1 Tpm2 Rad51ap1 Pyy Tcf23 St3gal4 2200002D01Rik Nfatc2 Prl2c3 Igsf8 Sys1 Pear1 Acan Trex2 Dusp5
Mogat2 S100a16 Cyp1a1 Ahrr Fndc10 Epop Cdca4 Eomes Slc20a1 Pycr2 Sult2b1 Plaur Krt7 Nab2 Ubash3b Gabrq Sack1h Lrrc75a Exosc5 Stk26 Pmepa1 Arhgef1 Anxa8 Tnni2 Als2cl Bcl2a1d
Mst1r Runx2 Rdm1 Gm10146 Phldb2 Egr1 Tldc2 Sox21 Matn2 Arhgdig Ier2 Clcf1 Cemip Ccdc71l Amn Slc23a3 Plek2 Uap1l1 Paox Snta1 Gm10705 Phospho1 Samd1 Krt20 Myo1c
Gjb4 F3 Galk1 Socs3 Slc4a11 Mthfd1l Impdh1 Epn3 Muc17 Tmem266 Mboat1 Pgam5 Gm20458 Stc2 Map1s Yrdc Slc51a Tspan6 Cavin1 Wdr12 Alpi Prss56 Ahnak Cubn Antxr2
Fdx1 Dsg3 Tinagl1 Bag2 Jag2 Syt8 Sh2b2 Nbl1 Lgals3 Tnfrsf12a Sprr2a2 Eif2b4 Grb10 Cyp3a13 Adgrg2 Dhps B4galnt1 Sprr1a Serpinb6c Ncs1 Gm17944 Prxl2b Lrfn4 Rtl5 Ydjc
Anxa7 Vstm5 Slc24a3 Ccm2 Vil1 Slc25a22 Macir Gpd1 Gramd4 Ccne1 Gm3373 B4galt2 Map2k2 Prl2c2 Junb Arhgap44 Ntf5 Col4a2 Rbp1 Anxa2 Nek6 Sprr2a3 Dbndd2 Arc

Down-regulated or lower (250):
Abtb2, Acbd4, Acss2, Adam8, Adh6a, Afap1, Aldh1l1, Alpk1, Ank3, Anpep, Aplp2, Arg2, Armh4, Arrb1, Asap2, Atf3, Atp8a1, AW549877, B2m, Barx2, Bcl2, Blnk, Bmp2, Bmp3, Btnl4,
Btnl6, C2, Casp4, Ccdc3, Ccl20, Cd47, Cdon, Cep162, Ces2c, Cfb, Chac1, Ckb, Clca3a1, Clca3b, Cldn3, Clec2e, Clec2h, Clic5, Clstn3, Cotl1, Creb5, Csf1, Csrp1, Ctsh, Ctss,
Cxadr, Cxcl16, Cyba, Cyp2j9, Cyp3a11, Cyp4v3, Cytip, Dcxr, Degs1, Dennd2b, Dennd5a, Dhcr7, Dhrs1, Dpp4, Dusp16, Dusp3, Dusp8, Ecscr, Edn1, Ehhadh, Ell3, Emp2, Epb41l3, Epb41l5, Eps8l3,
Erap1, Evx1, Ext1, Extl1, F11r, Fads1, Fads2, Fam13a, Fam20a, Fam20c, Far2, Fbln1, Fcamr, Filip1l, Foxl3, Frem2, Gab1, Gas6, Gbp6, Gbp7, Glipr1, Glipr2, Gm19345, Gm21854, Gm27149,
Gng11, Gpr55, Gprin3, Gramd2b, Grhl3, Gstm3, Gstm5, Gvin5, H2-Q10, H2-Q2, H2-Q4, Habp2, Helz2, Herc3, Hmbox1, Hspb1, Icam1, Iffo2, Ikbke, Il6st, Itga1, Jun, Klf7, Kmt2e, Ky,
Lgals9, Lmcd1, Lpin1, Lpp, Lypd8l, Lzts3, Maf, Malrd1, Man2a2, Maoa, Maob, Map2k6, Matcap1, Mcam, Me3, Mid2, Mindy2, Mmab, Mov10, Mpnd, Mpp2, Ms4a10, Ms4a18, Msi1, Mtmr4,
Mtus1, Muc4, Mvd, Myh10, Nacc2, Nceh1, Nectin2, Nedd9, Neurl3, Nfkb2, Nfkbia, Nfkbie, Nos2, Oasl2, Ocln, P2ry4, Parp14, Parp8, Parp9, Pglyrp1, Pigr, Plekhd1, Plod2, Pmvk, Pnpla3,
Ppp2r5b, Psd3, Pstpip2, Ptprs, Ralgapa2, Relb, Rfx5, Rhoc, Rhoq, Rigi, Rin2, Rassf4, Rorc, Rps6kl1, Rras, S100b, S100g, Sack1b, Samd9l, Sectm1a, Sectm1b, Sema7a, Serinc3, Sesn3, Sfxn3, Sh3rf1,
Slc10a2, Slc25a23, Slc26a3, Slc2a6, Slco2b1, Slco4a1, Slfn2, Smoc2, Acat2, Spart, Ssh1, Stk38l, Tcim, Tlr3, Tm4sf20, Tmc5, Tmcc3, Tmem176a, Tmem176b, Tmem184b, Tmem238l, Tnf, Tnfaip3, Tnfrsf11a, Tnfsf10,
Tnip1, Trib1, Trim24, Tstd1, Tubb2b, Txndc16, Ugt1a1, Vav3, Vwa5a, Wdr19, Wipi1, Wnk2, Xaf1, Xkr4, Xylt1, Ybx2, Zbtb18, Zbtb4, Zbtb7c, Zc3h12a, Zfp395, Zfp704, Zfp950, Zmiz1

Set: Identification Induced Tgr5 Stimulation GSE140554 1
Study: GSE140554
